Furosemide_SW 1088
Homo sapiens, Harmonizome dataset Tahoe Therapeutics Tahoe 100M Perturbation Atlas

Furosemide perturbation in SW 1088 cell line (Tahoe Therapeutics)

Set type: drug perturbation
Association: gene-drug perturbation associations by differential expression of gene following drug perturbation
Measurement: gene expression by RNA-seq

Increased expression (100):
- IGFBP3 (insulin like growth factor binding protein 3)
- TGFBI (transforming growth factor beta induced)
- NDRG1 (N-myc downstream regulated 1)
- COL6A3 (collagen type VI alpha 3 chain)
- VEGFA (vascular endothelial growth factor A)
- FTH1 (ferritin heavy chain 1)
- P4HA1 (prolyl 4-hydroxylase subunit alpha 1)
- MT2A (metallothionein 2A)
- ERRFI1 (ERBB receptor feedback inhibitor 1)
- ELL2 (elongation factor for RNA polymerase II 2)
- GAPDH (glyceraldehyde-3-phosphate dehydrogenase)
- HLA-A (major histocompatibility complex, class I, A)
- ITGA2 (integrin subunit alpha 2)
- ARRDC3 (arrestin domain containing 3)
- NAMPT (nicotinamide phosphoribosyltransferase)
- FAM13A (family with sequence similarity 13 member A)
- RUNX1 (RUNX family transcription factor 1)
- KCNMA1 (potassium calcium-activated channel subfamily M alpha 1)
- NRXN3 (neurexin 3)
- STC1 (stanniocalcin 1)
- AKAP9 (A-kinase anchoring protein 9)
- HSP90B1 (heat shock protein 90 beta family member 1)
- SHB (SH2 domain containing adaptor protein B)
- RAB1A (RAB1A, member RAS oncogene family)
- COL5A1 (collagen type V alpha 1 chain)
- RABGEF1 (RAB guanine nucleotide exchange factor 1)
- TTC3 (tetratricopeptide repeat domain 3)
- ADM (adrenomedullin)
- ZC3HAV1 (zinc finger CCCH-type containing, antiviral 1)
- P4HB (prolyl 4-hydroxylase subunit beta)
- ERO1A (endoplasmic reticulum oxidoreductase 1 alpha)
- EXT1 (exostosin glycosyltransferase 1)
- TRIO (trio Rho guanine nucleotide exchange factor)
- GBE1 (1,4-alpha-glucan branching enzyme 1)
- PRKRIP1 (PRKR interacting protein 1)
- HLA-C (major histocompatibility complex, class I, C)
- GOLGA4 (golgin A4)
- NFAT5 (nuclear factor of activated T cells 5)
- TMEM165 (transmembrane protein 165)
- LOXL2 (lysyl oxidase like 2)
- SMAD3 (SMAD family member 3)
- RTN4 (reticulon 4)
- CD44 (CD44 molecule (IN blood group))
- SEMA5A (semaphorin 5A)
- AKAP12 (A-kinase anchoring protein 12)
- JARID2 (jumonji and AT-rich interaction domain containing 2)
- MARCHF6 (membrane associated ring-CH-type finger 6)
- SLC2A1 (solute carrier family 2 member 1)
- HYCC1 (hyccin PI4KA lipid kinase complex subunit 1)
- GOLGB1 (golgin B1)
- ESYT2 (extended synaptotagmin 2)
- BHLHE40 (basic helix-loop-helix family member e40)
- ATXN1 (ataxin 1)
- ATP13A3 (ATPase 13A3)
- NBAS (NBAS subunit of NRZ tethering complex)
- MMAB (metabolism of cobalamin associated B)
- POLR2A (RNA polymerase II subunit A)
- BACE2 (beta-secretase 2)
- NR3C1 (nuclear receptor subfamily 3 group C member 1)
- KLF7 (KLF transcription factor 7)
- RNF24 (ring finger protein 24)
- HILPDA (hypoxia inducible lipid droplet associated)
- SEPTIN9 (septin 9)
- PRELID2 (PRELI domain containing 2)
- ASAP1 (ArfGAP with SH3 domain, ankyrin repeat and PH domain 1)
- PHLDA1 (pleckstrin homology like domain family A member 1)
- SPAG9 (sperm associated antigen 9)
- COPA (coat protein complex I subunit alpha)
- PTK2 (protein tyrosine kinase 2)
- BNIP3 (BCL2 interacting protein 3)
- MAML2 (mastermind like transcriptional coactivator 2)
- HOOK2 (hook microtubule tethering protein 2)
- SEC31A (SEC31 homolog A, COPII component)
- TRA2A (transformer 2 alpha homolog)
- SPTBN1 (spectrin beta, non-erythrocytic 1)
- FNDC3B (fibronectin type III domain containing 3B)
- DDIT4 (DNA damage inducible transcript 4)
- MGAT5 (alpha-1,6-mannosylglycoprotein 6-beta-N-acetylglucosaminyltransferase)
- PTPN14 (protein tyrosine phosphatase non-receptor type 14)
- RICTOR (RPTOR independent companion of MTOR complex 2)
- DSCAM (DS cell adhesion molecule)
- SERPINE1 (serpin family E member 1)
- SF3B1 (splicing factor 3b subunit 1)
- GSE1 (Gse1 coiled-coil protein)
- MAP4K4 (mitogen-activated protein kinase kinase kinase kinase 4)
- CLMP (CXADR like cell adhesion molecule)
- TFPI2 (tissue factor pathway inhibitor 2)
- EEF2 (eukaryotic translation elongation factor 2)
- CDK19 (cyclin dependent kinase 19)
- TPM3 (tropomyosin 3)
- EGFR (epidermal growth factor receptor)
- ZNF292 (zinc finger protein 292)
- ANKHD1 (ankyrin repeat and KH domain containing 1)
- ZBTB20 (zinc finger and BTB domain containing 20)
- GFPT1 (glutamine--fructose-6-phosphate transaminase 1)
- ANXA2 (annexin A2)
- FNIP1 (folliculin interacting protein 1)
- CSNK1A1 (casein kinase 1 alpha 1)
- UBE2D3 (ubiquitin conjugating enzyme E2 D3)
- MON2 (MON2 regulator of endosome-to-Golgi trafficking)

Decreased expression (100):
- TMSB10 (thymosin beta 10)
- VIM (vimentin)
- FN1 (fibronectin 1)
- HSPA5 (heat shock protein family A (Hsp70) member 5)
- CXCL8 (C-X-C motif chemokine ligand 8)
- POTEF (POTE ankyrin domain family member F)
- CDH13 (cadherin 13)
- FTL (ferritin light chain)
- COL1A2 (collagen type I alpha 2 chain)
- TIMP3 (TIMP metallopeptidase inhibitor 3)
- PTMA (prothymosin alpha)
- LDHA (lactate dehydrogenase A)
- TMEM158 (transmembrane protein 158)
- SEMA3A (semaphorin 3A)
- COL1A1 (collagen type I alpha 1 chain)
- PRSS23 (serine protease 23)
- TNS3 (tensin 3)
- LOX (lysyl oxidase)
- TPM4 (tropomyosin 4)
- COL5A2 (collagen type V alpha 2 chain)
- RPLP1 (ribosomal protein lateral stalk subunit P1)
- VDAC1 (voltage dependent anion channel 1)
- PDE10A (phosphodiesterase 10A)
- TUBB (tubulin beta class I)
- TM4SF1 (transmembrane 4 L six family member 1)
- S100A6 (S100 calcium binding protein A6)
- RAB31 (RAB31, member RAS oncogene family)
- SOD2 (superoxide dismutase 2)
- VCL (vinculin)
- MAP1B (microtubule associated protein 1B)
- CCND1 (cyclin D1)
- RPS24 (ribosomal protein S24)
- TMSB4X (thymosin beta 4 X-linked)
- TNNC1 (troponin C1, slow skeletal and cardiac type)
- ANLN (anillin, actin binding protein)
- PDE4D (phosphodiesterase 4D)
- TM9SF3 (transmembrane 9 superfamily member 3)
- TPM1 (tropomyosin 1)
- HNRNPH1 (heterogeneous nuclear ribonucleoprotein H1)
- RPL12 (ribosomal protein L12)
- CALM1 (calmodulin 1)
- SLC38A2 (solute carrier family 38 member 2)
- DDX17 (DEAD-box helicase 17)
- CYP1B1 (cytochrome P450 family 1 subfamily B member 1)
- CTSD (cathepsin D)
- MARCKS (myristoylated alanine rich protein kinase C substrate)
- YWHAB (tyrosine 3-monooxygenase/tryptophan 5-monooxygenase activation protein beta)
- SEPTIN7 (septin 7)
- CST3 (cystatin C)
- SCD (stearoyl-CoA desaturase)
- CLIC4 (CLIC family member 4)
- CKAP4 (cytoskeleton associated protein 4)
- CALM2 (calmodulin 2)
- CAV1 (caveolin 1)
- RBMS3 (RNA binding motif single stranded interacting protein 3)
- RPL31 (ribosomal protein L31)
- RPS19 (ribosomal protein S19)
- TUBA1B (tubulin alpha 1b)
- CBX3 (chromobox 3)
- TIMP1 (TIMP metallopeptidase inhibitor 1)
- ROS1 (ROS proto-oncogene 1, receptor tyrosine kinase)
- RPL37 (ribosomal protein L37)
- FBN1 (fibrillin 1)
- CCT6A (chaperonin containing TCP1 subunit 6A)
- HSPD1 (heat shock protein family D (Hsp60) member 1)
- TPI1 (triosephosphate isomerase 1)
- PDLIM5 (PDZ and LIM domain 5)
- ACSL4 (acyl-CoA synthetase long chain family member 4)
- RPL5 (ribosomal protein L5)
- GALNT2 (polypeptide N-acetylgalactosaminyltransferase 2)
- RAD51B (RAD51 paralog B)
- RRBP1 (ribosome binding protein 1)
- MYL12A (myosin light chain 12A)
- PKM (pyruvate kinase M1/2)
- SDK1 (sidekick cell adhesion molecule 1)
- SPDYA (speedy/RINGO cell cycle regulator family member A)
- FRMD4A (FERM domain containing 4A)
- HNRNPL (heterogeneous nuclear ribonucleoprotein L)
- PLCB4 (phospholipase C beta 4)
- PALLD (palladin, cytoskeletal associated protein)
- IFI16 (interferon gamma inducible protein 16)
- RAB6A (RAB6A, member RAS oncogene family)
- HMGB1 (high mobility group box 1)
- DST (dystonin)
- ATP5F1B (ATP synthase F1 subunit beta)
- GOLGA3 (golgin A3)
- NAV3 (neuron navigator 3)
- UQCRQ (ubiquinol-cytochrome c reductase complex III subunit VII)
- GPX8 (glutathione peroxidase 8 (putative))
- GNAS (GNAS complex locus)
- RBM6 (RNA binding motif protein 6)
- NFE2L2 (NFE2 like bZIP transcription factor 2)
- THBS1 (thrombospondin 1)
- HNRNPU (heterogeneous nuclear ribonucleoprotein U)
- LMAN2 (lectin, mannose binding 2)
- ARL4C (ARF like GTPase 4C)
- ARHGAP21 (Rho GTPase activating protein 21)
- UBC (ubiquitin C)
- UBE2V1 (ubiquitin conjugating enzyme E2 V1)
- KHSRP (KH-type splicing regulatory protein)
